Organism: Homo sapiens
Source: Harmonizome dataset CMAP Signatures of Differentially Expressed Genes for Small Molecules
Set type: small molecule perturbation
Association: gene-small molecule associations by differential expression of gene following small molecule perturbation
Measurement: gene expression by microarray

Increased expression (100):
- LRRC14 (leucine rich repeat containing 14)
- SETBP1 (SET binding protein 1)
- CACNA1A (calcium voltage-gated channel subunit alpha1 A)
- WWTR1 (WW domain containing transcription regulator 1)
- MAB21L4 (mab-21 like 4)
- SEMA3B (semaphorin 3B)
- STYK1 (STY kinase 1)
- DDX17 (DEAD-box helicase 17)
- BAZ2A (bromodomain adjacent to zinc finger domain 2A)
- H4C4 (H4 clustered histone 4)
- ITFG2 (integrin alpha FG-GAP repeat containing 2)
- MRPS11 (mitochondrial ribosomal protein S11)
- OSGIN1 (oxidative stress induced growth inhibitor 1)
- LIG3 (DNA ligase 3)
- SEL1L3 (SEL1L family member 3)
- DOK2 (docking protein 2)
- MAP3K12 (mitogen-activated protein kinase kinase kinase 12)
- LMF2 (lipase maturation factor 2)
- MINK1 (misshapen like kinase 1)
- WDR59 (WD repeat domain 59)
- HBEGF (heparin binding EGF like growth factor)
- DXO (decapping exoribonuclease)
- JRK (Jrk helix-turn-helix protein)
- MAOA (monoamine oxidase A)
- ICAM1 (intercellular adhesion molecule 1)
- SGSM2 (small G protein signaling modulator 2)
- CCNO (cyclin O)
- SLC29A1 (solute carrier family 29 member 1 (Augustine blood group))
- TRPM2 (transient receptor potential cation channel subfamily M member 2)
- RAB27B (RAB27B, member RAS oncogene family)
- EMX1 (empty spiracles homeobox 1)
- PAX5 (paired box 5)
- NFKBIB (NFKB inhibitor beta)
- TRD (T cell receptor delta locus)
- RTN2 (reticulon 2)
- KDM5A (lysine demethylase 5A)
- AOX1 (aldehyde oxidase 1)
- PTGER3 (prostaglandin E receptor 3)
- MOCS1 (molybdenum cofactor synthesis 1)
- STRA6 (signaling receptor and transporter of retinol STRA6)
- SP1 (Sp1 transcription factor)
- CORO1A (coronin 1A)
- SBNO2 (strawberry notch homolog 2)
- BCKDHB (branched chain keto acid dehydrogenase E1 subunit beta)
- SLC35A2 (solute carrier family 35 member A2)
- ACVR2B (activin A receptor type 2B)
- ATAD5 (ATPase family AAA domain containing 5)
- CREBZF (CREB/ATF bZIP transcription factor)
- H2AC14 (H2A clustered histone 14)
- NCKIPSD (NCK interacting protein with SH3 domain)
- TTC23 (tetratricopeptide repeat domain 23)
- GHRHR (growth hormone releasing hormone receptor)
- MYCL (MYCL proto-oncogene, bHLH transcription factor)
- ZNF701 (zinc finger protein 701)
- QKI (QKI, KH domain containing RNA binding)
- IFT22 (intraflagellar transport 22)
- FRK (fyn related Src family tyrosine kinase)
- CAMK4 (calcium/calmodulin dependent protein kinase IV)
- FZR1 (fizzy and cell division cycle 20 related 1)
- POMT2 (protein O-mannosyltransferase 2)
- YY1 (YY1 transcription factor)
- TOR1AIP1 (torsin 1A interacting protein 1)
- OVGP1 (oviductal glycoprotein 1)
- KLF7 (KLF transcription factor 7)
- SFXN3 (sideroflexin 3)
- MTRF1L (mitochondrial translation release factor 1 like)
- LYRM9 (LYR motif containing 9)
- ATP2A3 (ATPase sarcoplasmic/endoplasmic reticulum Ca2+ transporting 3)
- KHK (ketohexokinase)
- ULBP2 (UL16 binding protein 2)
- ING4 (inhibitor of growth family member 4)
- DHRS2 (dehydrogenase/reductase 2)
- FLCN (folliculin)
- NPY4R (neuropeptide Y receptor Y4)
- NEB (nebulin)
- BCORL1 (BCL6 corepressor like 1)
- COL6A1 (collagen type VI alpha 1 chain)
- ZFPL1 (zinc finger protein like 1)
- HSF1 (heat shock transcription factor 1)
- MST1 (macrophage stimulating 1)
- LILRB3 (leukocyte immunoglobulin like receptor B3)
- GNB1L (G protein subunit beta 1 like)
- ITGAL (integrin subunit alpha L)
- LMNA (lamin A/C)
- HDLBP (high density lipoprotein binding protein)
- IRF6 (interferon regulatory factor 6)
- TAGLN3 (transgelin 3)
- MICALL1 (MICAL like 1)
- B9D1 (B9 domain containing 1)
- SND1-IT1 (SND1 intronic transcript 1)
- INHBA (inhibin subunit beta A)
- ADAM17 (ADAM metallopeptidase domain 17)
- ZNF318 (zinc finger protein 318)
- EEF2KMT (eukaryotic elongation factor 2 lysine methyltransferase)
- GRK4 (G protein-coupled receptor kinase 4)
- SUGP1 (SURP and G-patch domain containing 1)
- EMID1 (EMI domain containing 1)
- RREB1 (ras responsive element binding protein 1)
- MGC12488
- LARS2 (leucyl-tRNA synthetase 2, mitochondrial)

Decreased expression (95):
ABCC6, AHDC1, ANKRD36, AP1B1, ARHGEF26, BAGE, BAX, CDK3, CDK9, CFD, CLSPN, CNKSR1, CRABP1, CUEDC1, DCUN1D2, DDIT3, DDX50, DEAF1, DHX57, DOLPP1, DYNC2H1, EFNA3, ERCC4, FBXO22, FUT1,
GAB2, GATB, GHR, GIT1, GLI3, H2AC17, HPS6, HSPA2, HTRA1, IFNGR2, IMPDH1, IP6K1, ITGA5, KCNK15, KIF20A, KRABD4, KRT8P12, LGALS3BP, MNS1, MPI, MRNIP, MRPL2, MXD3, NES, ONECUT2,
PARP16, POLR3D, PPIP5K1, PTPRU, PUS3, RAB3IL1, RAD54L2, RECQL4, RIGI, RSPH14, SH2D4A, SIGIRR, SIRAL2, SLC22A5, SLC26A6, SLC9A1, SNAI2, SNX16, STAG3, STAG3L4, STBD1, STX5, SULT2B1, SYT17, THBS3,
TIMM50, TMUB2, TNFSF13, TPST1, TRAF6, TRAIP, TRAPPC2, TRMT2A, TSPAN5, UBE2L6, UBXN6, VAV1, VWA1, ZC3H12A, ZKSCAN4, ZMYM3, ZNF141, ZNF573, ZNF586, ZNF669

Set: chloropyrazine-6227
